Organism: Homo sapiens
Source: Harmonizome dataset LINCS L1000 CMAP CRISPR Knockout Consensus Signatures
Set type: gene perturbation
Association: gene-gene associations by differential expression of gene A following perturbation of gene B
Measurement: gene expression by L1000 assay

Increased expression (249):
RPS4Y1, ATF3, PCP4, EIF1AY, CCL20, IL7R, IFI27, IFI44L, GNG11, IFI6, STC2, SERPINB2, KDM5D, CXCL8, NIBAN1, CD9, IL13RA2, ASNS, SAT1, DDIT3, MAGEA3, CACNA2D2, KRT15, TFPI2, CHI3L1,
BEX1, IFI44, GEM, XCL1, ODC1, SNAP25, MAPKAPK5, ISG20, PENK, DDX3Y, BTF3P11, SMURF2, CHAC1, LGR5, GCH1, SRC, PLCB4, GLIPR1, CDKN1A, ZIC1, LDOC1, ZSCAN18, CD3D, BMP2, CHIC2,
DMTF1, CRABP1, TAP1, TSPOAP1, JUND, CTSZ, IFIT1, GTPBP8, RIT1, TMEM158, LOXL1, ABCB1, UBE2L6, PPP1R13B, GOLT1B, GARS1, GZMB, FUT8, KCNJ15, ADI1, PITX3, FBN2, GDF15, SMAGP, PTGDS,
MAP9, WIF1, CREB5, ISG15, PPBP, CEBPG, MDK, GRIA2, GALC, IRF9, PMAIP1, RNF19B, SHOX2, TIMP1, CXCL10, LGALS13, AGA, GMPR, LY6G6D, SELENBP1, AGAP1, PSMB9, APOBEC3G, RETREG1, ZFP36,
LARP6, SERPINA1, CD38, MX1, VEGFA, LGALS2, CCNA2, CREM, ALB, PTP4A1, PRUNE2, ANK2, IL33R, PCK2, DUSP5, ADAMTS1, TAX1BP3, DYNC1LI2, HSPA2, PTN, ITK, TGIF1, RAB32, HAS2, PRAME,
KRT19, GADD45A, CYP27B1, SNAPC1, P2RX5, RHOBTB1, KDM6B, SYT11, CSPP1, BAG2, ABAT, H2BC12, SCG5, CHST2, HDAC9, GZMK, HMOX1, NRIP3, SLC2A6, RND3, LSM5, ANK3, S100A12, TARP, PAK1IP1,
DKK1, AREG, SLC7A8, ITCH, UPP1, STAT4, NEO1, XAF1, DNAJB2, ADRB2, RORA, SLC16A4, MME, DNALI1, KCNJ16, IFT20, PFDN2, UAP1, S100A6, JMJD6, GAREM1, TNFAIP3, COL9A2, CD8A, URI1,
PPIE, C21orf91, MED28, DPEP1, BRD4, NENF, ZBTB10, NEBL, CD2, MAB21L1, CD96, RALA, COMMD8, ATP5F1E, H1-2, H2AC8, PMM1, FIP1L1, HOXC10, VTCN1, CMAHP, BUD31, APOBEC3B, ZMPSTE24, RRAGD,
CST7, CXCL11, DRAP1, BCAT2, DDX60, ICOS, RIMS3, LGALS3BP, CYBB, DUSP2, TOX, DERL2, PHYH, RPL26L1, GABARAPL1, AOC1, SLC25A14, EGR1, FTH1, KRAS, CPM, STAT1, FLRT3, KLRK1, OSER1,
LPAR1, SMAD7, GNAS, NFIL3, DYNLL1, IFNG, PTPRM, CD46, GALNT1, MT1M, PELO, PLBD1, DDAH1, TNFRSF9, PLA1A, FSTL1, INSL3, GCNT1, MINK1, GPNMB, EMP1, RAP1GAP2, CDKN2AIP, SDC4

Decreased expression (250):
XIC MEF2C PLK1 SLPI OXA1L STK10 ST6GAL1 SPON1 ABHD4 NUSAP1 PLA2G2A NNMT RGCC CCNB1 EEF1A2 COL4A2 RARRES2 MAFB CAV2 SORBS1 SRSF1 NPY1R TTN CHST15 TFAP2C
DMD TCF4 IGF1 C3 NRN1 PXDN GPRC5B PTPRZ1 CD14 RDX TMT1A KIF20A GAS1 COX7A1 PRC1 OLFM1 PBX3 NPTX2 PODXL SIRT3 RB1 RARRES1 PIN1 PLCG2 CADPS2
FABP7 MYBPC1 ITGA6 KAZN TNNC1 MAP3K5 CXCL12 SERPINB9 MPHOSPH8 PDZD2 FILIP1L RREB1 PPL COL5A1 MKI67 LPCAT1 SLC25A6 DAPK1 ANOS1 P4HB MPZL2 SCD CP AHNAK ACTC1
DHCR7 NLGN4X SYNE2 CALCRL FXYD5 ACTA1 CD93 ADH1B DCN CRK LDB2 WNT5A CRIP2 MYL1 PRMT1 COL10A1 LIMS1 CELSR1 TMEM100 TNFSF10 IRS2 CEP68 LAPTM5 C1QTNF3 EIF4B
CA2 OIP5 DHRS1 GRB14 MYBL2 PDCD4 DEPP1 ABHD6 UNG RUNX1 MARCKS SLC2A5 SLC6A14 KLHL41 MYL2 CKAP2 CAV1 SPINK2 TBC1D4 PDLIM3 ABCA8 KCNN4 PIP MAF FTO
TGM2 RNASET2 EDNRB PALMD ITM2A FAM3C HHEX SPRED2 ABLIM1 BMP4 ISLR DNMT3B PCSK6 ID3 AKR1B10 PWP1 ARL6IP1 DYSF UBE2G2 KPNA2 OLFML2A SRSF6 SPRY1 NCOR2 SREBF1
COL3A1 SLN KCTD12 EFEMP1 LIG1 TNNI2 CDH5 MSLN CERK OPHN1 ACTG2 CASP10 ZNF589 FLRT2 GAL STAB1 VASH1 COL11A1 TCN1 SEC14L1 COL15A1 EDNRA LHFPL6 CSRP3 EGLN3
APEX1 SLC35E2B DOCK4 NAB1 SNRPA GSTP1 MTUS1 CHSY1 SMC1A BID CKM SLC46A3 HSD17B4 KIF11 MYOT ABCA1 ADGRF5 CDCA3 BHLHE41 CYTH4 ANKRD46 STEAP3 CD40 GPATCH8 TIE1
TPX2 SELL CBFB SERPINB3 TMEM204 GRHPR FASN ABCA6 NPIPB3 ADO PPP1CC RASGRP3 ARHGAP44 PJA2 SOD2 GPX3 MCM2 SFRP4 CARMIL1 TPD52 VNN1 FZD5 SLC35F2 EPCAM ASPN
CALD1 PCMTD2 ADH1C SMPX ACTN2 FPGS EHHADH EPYC CTDSPL MYH3 DHFR AKAP11 ITSN1 CDCA4 STOM SNX10 CYP3A5 SNRNP25 KCTD3 CENPF KDR ZC3H13 MIA MB PLN

Gene set: TRPM5
Link: https://ncbi.nlm.nih.gov/gene/29850
